Organism: Homo sapiens
Source: Harmonizome dataset NIBR DRUG-seq U2OS MoA Box Gene Expression Profiles
Set type: drug perturbation
Association: gene-drug perturbation associations by differential expression of gene following drug perturbation
Measurement: gene expression by RNA-seq

Increased expression (7):
BLOC1S1, SERP1, RNF181, CCL5, TRMT112, PSMD12, ANXA2

Decreased expression (2):
DYNC1LI2, RCN1

Gene list: AE-38-QT35_0.1uM
Dose=0.1uM, ML324, KDM4E targeting KDM4E (Novartis, 44143209)
Link: https://pubchem.ncbi.nlm.nih.gov/compound/44143209
